Organism: Homo sapiens
Source: Harmonizome dataset CMAP Signatures of Differentially Expressed Genes for Small Molecules
Set type: small molecule perturbation
Association: gene-small molecule associations by differential expression of gene following small molecule perturbation
Measurement: gene expression by microarray

Increased expression (97):
AFF2, AGFG1, ANKRD12, AP4S1, APOBEC1, ARHGAP1, ATG10, ATP10B, AURKA, BCL11A, BLTP1, CAV2, CD58, COL4A3, CPB2, CR1, CYP2B7P, DHRS7, DHX29, DNAJC6, DNASE1L3, DYNC1LI2, E2F5, EEF1D, EEF1E1,
EIF5B, ELN, ERAP1, ETV1, EZR, FABP7, FGFR2, FLOT1, GFI1, GP6, GPX5, GRSF1, HSP90B1, ICOSLG, IER3IP1, IFNA10, IL2RB, ING2, IQCH, ITGB1, KCNAB1, KMO, KRAS, KRIT1, LIFR,
LLPH, LOXL3, MAGEA6, MEP1B, MUC8, NCKAP1, NFKBIB, NUCKS1, OAZ3, ODAD2, OSGIN2, PBXIP1, PGK1, PKNOX1, PLPBP, PMCH, PMS2P3, PRO2012, PRRC2C, PTPN1, PTPN12, RAB2A, RASA3, RBP4, REL,
RHEB, RPAIN, RPL14, SAFB, SH2D3A, SIKE1, SPAG8, ST6GAL1, STUM, THAP9, TNFRSF4, TRAM1, TSHR, TWF1, TXN, UBE2I, UBR2, UPK3A, UTP18, VDAC3, WAPL, WSB1

Decreased expression (98):
ABCA7 ACSL5 ACTL8 ADGRE1 AHSP AIRE ANXA2P1 ARHGAP4 B9D2 C10orf95 CDADC1 CDHR2 CDON CEP170B CIDEB CLEC4E CLIC2 CLIP4 CMKLR2 CNTFR CRMP1 CYP4F11 DMTN DNAJC28 DRD1
DTX2 DUSP9 EFNB3 EMP3 ERN2 FLJ22184 FLT4 FRMD1 GNL3LP1 GRPR GSTT4 H3C2 HAAO HMOX1 HTR1F HYI IFI6 IFIT1 ITGA10 ITPKB KCNMB1 KCNN1 KCNS1 KHDRBS3 KLF8
KLHL25 KREMEN2 LGALS4 LHPP LMO7 MAB21L4 MAOB MAPK7 MID1IP1 MUC3A NALF2 NPIPB15 NPY OCA2 OLFML2A P3H4 PHC1 PIPOX PITPNM1 PLA2G4C PMCHL1 PYHIN1 RUSC2 SEMA6D SLC17A2
SPINK1 SPINK5 SRD5A3 SSTR4 TAOK1 TAS2R10 TBC1D19 TLN1 TMEM121 TMEM8B TNS2 TRAIP TRAPPC14 TRIM21 TSC22D4 UPK2 USB1 VASP XYLT2 ZNF197 ZNF205 ZNF747 ZXDB

Gene set: flecainide-3937
